# Norepinephrine (hydrochloride)_A498

Organism: Homo sapiens
Source: Harmonizome dataset Tahoe Therapeutics Tahoe 100M Perturbation Atlas
Set type: drug perturbation
Association: gene-drug perturbation associations by differential expression of gene following drug perturbation
Measurement: gene expression by RNA-seq

Norepinephrine (hydrochloride) perturbation in A498 cell line (Tahoe Therapeutics)

Increased expression (100):
EXT1, HNRNPA2B1, KCNMA1, NAV2, ZSWIM6, SMAD3, DCBLD2, ASPH, PDLIM5, PLOD2, HIVEP2, PALM2AKAP2, ABL2, CREB5, INTS6, VCL, CRIM1, FNDC3B, RABGEF1, TRIO, KYNU, ABTB2, TPT1, CTBP2, DOCK5,
HDAC9, IFI44L, CD44, EPAS1, PAX8, VIM, TUT7, SAMD4A, FMNL2, MYO1E, MT2A, TLE4, AHNAK, HSP90B1, JAK1, SEPTIN9, MCL1, RND3, MSR1, B2M, UBAP2, EGFR, RPS8, LRRFIP1, MBNL1,
FRMD4A, GPC6, TFPI, LHFPL2, ITGA3, HSP90AA1, CUX1, RIGI, IMMP2L, RPL26, SP100, DGKI, SEMA4A, KIRREL3, GFPT2, NUP98, SRGAP1, RNF213, LYST, PARP14, SHB, RPL37A, HM13, HERC4, MRTFA,
RPL12, NRIP1, GPR176, TUSC3, TJP1, CRY1, SIPA1L3, ELL2, TUFT1, ABTB3, NIBAN1, MYH9, WWOX, TEAD1, RPS17, HKDC1, RPS12, AFF1, RPL9, PCBP3, OSMR, ARIH1, ATP2B1, ATXN1, TFPI2

Decreased expression (100):
PTBP3, MDM2, POTEF, NAMPT, CP, IGFBP3, SPARC, FTH1, VCAM1, MAP3K2, NR3C1, ABCA1, AKR1B1, PABPC1, SP3, FN1, TOP2A, PTMA, PLK2, UBE2D2, PDIA3, SCFD2, ADAM10, SRPK2, RAD21,
GLS2, EIF2AK1, BAZ1B, USP3, GDF15, PALS2, RIPK2, GOLGA4, HSPB1, CCT6A, ANKRD10, TGFBI, P4HB, HSPA5, ALDH1A1, VCAN, DENND2B, SLC5A3, SBF2, ARL6IP1, MLEC, ATP13A3, PKM, ACSL4, HYCC2,
PRRC1, BHLHE40, QKI, OXR1, DYRK1A, EPS8, UGCG, STOM, GOLM2, GCC2, MATR3, ANXA4, CD70, SCAF11, BIRC6, ARRDC3, PREX2, NPEPPS, PFN1, ZFP36L1, MARCHF6, MINDY2, CLTC, TRAM1, ARFGEF2,
RHEX, PLEKHB2, EEF2, DHX9, DSTN, INSIG1, UBXN4, IBTK, GGNBP2, RALA, TKT, CPEB2, ITFG1, LMAN1, VDAC1, NUCKS1, CXCL3, SERPINE1, AKR1B10, THOC2, PRRC2C, UBE2G1, HDLBP, AP3B1, KMT2E
